Organism: Homo sapiens
Source: Enrichr library LINCS L1000 Chem Pert
Set type: genes differentially expressed after treatment with a drug or compound
Resource: https://clue.io/

Up-regulated or higher (95):
- ABL1 (ABL proto-oncogene 1, non-receptor tyrosine kinase)
- ADH5 (alcohol dehydrogenase 5 (class III), chi polypeptide)
- AGO2 (argonaute RISC catalytic component 2)
- AKR1B1 (aldo-keto reductase family 1 member B)
- AKR1C3 (aldo-keto reductase family 1 member C3)
- ANKRA2 (ankyrin repeat family A member 2)
- APOE (apolipoprotein E)
- AQP1 (aquaporin 1 (Colton blood group))
- ARHGAP19 (Rho GTPase activating protein 19)
- ARHGAP22 (Rho GTPase activating protein 22)
- ARHGAP28 (Rho GTPase activating protein 28)
- ARHGEF3 (Rho guanine nucleotide exchange factor 3)
- ARID5B (AT-rich interaction domain 5B)
- ARL4C (ARF like GTPase 4C)
- ART1 (ADP-ribosyltransferase 1)
- ATF4 (activating transcription factor 4)
- ATP11A (ATPase phospholipid transporting 11A)
- ATP5F1D (ATP synthase F1 subunit delta)
- ATP6V0A1 (ATPase H+ transporting V0 subunit a1)
- ATXN10 (ataxin 10)
- BAP1 (BRCA1 associated deubiquitinase 1)
- BATF (basic leucine zipper ATF-like transcription factor)
- BCL10 (BCL10 immune signaling adaptor)
- BCL6 (BCL6 transcription repressor)
- BIK (BCL2 interacting killer)
- C1QB (complement C1q B chain)
- C6orf62 (chromosome 6 open reading frame 62)
- CA12 (carbonic anhydrase 12)
- CACNG5 (calcium voltage-gated channel auxiliary subunit gamma 5)
- CACYBP (calcyclin binding protein)
- CAPG (capping actin protein, gelsolin like)
- CAPN10 (calpain 10)
- CARMIL1 (capping protein regulator and myosin 1 linker 1)
- CASQ2 (calsequestrin 2)
- CCKAR (cholecystokinin A receptor)
- CCND2 (cyclin D2)
- CCR9 (C-C motif chemokine receptor 9)
- CD44 (CD44 molecule (IN blood group))
- CDHR1 (cadherin related family member 1)
- CEP76 (centrosomal protein 76)
- CERS4 (ceramide synthase 4)
- CFAP45 (cilia and flagella associated protein 45)
- CHEK1 (checkpoint kinase 1)
- CPD (carboxypeptidase D)
- CRAT (carnitine O-acetyltransferase)
- CRBN (cereblon)
- CREB1 (cAMP responsive element binding protein 1)
- CXCL10 (C-X-C motif chemokine ligand 10)
- DKK3 (dickkopf Wnt signaling pathway inhibitor 3)
- DSG2 (desmoglein 2)
- EDEM3 (ER degradation enhancing alpha-mannosidase like protein 3)
- ELAVL1 (ELAV like RNA binding protein 1)
- ENDOU (endonuclease, poly(U) specific)
- EPN2 (epsin 2)
- ERLIN1 (ER lipid raft associated 1)
- FAM149B1 (family with sequence similarity 149 member B1)
- FOXRED2 (FAD dependent oxidoreductase domain containing 2)
- GRTP1 (growth hormone regulated TBC protein 1)
- GTF2H2B (general transcription factor IIH subunit 2B (pseudogene))
- HEMK1 (HemK methyltransferase 1, mitochondrial release factors N(5)-glutamine)
- HLF (HLF transcription factor, PAR bZIP family member)
- HLTF (helicase like transcription factor)
- HNF4G (hepatocyte nuclear factor 4 gamma)
- HTR5A (5-hydroxytryptamine receptor 5A)
- JPT2 (Jupiter microtubule associated homolog 2)
- KRT84 (keratin 84)
- LDB3 (LIM domain binding 3)
- LEPR (leptin receptor)
- LHCGR (luteinizing hormone/choriogonadotropin receptor)
- LHPP (phospholysine phosphohistidine inorganic pyrophosphate phosphatase)
- MLN (motilin)
- MNAT1 (MNAT1 component of CDK activating kinase)
- MOG (myelin oligodendrocyte glycoprotein)
- MVB12B (multivesicular body subunit 12B)
- NABP1 (nucleic acid binding protein 1)
- NAXD (NAD(P)HX dehydratase)
- NOTCH1 (notch receptor 1)
- OR2B2 (olfactory receptor family 2 subfamily B member 2)
- P2RY13 (purinergic receptor P2Y13)
- P2RY2 (purinergic receptor P2Y2)
- PAX4 (paired box 4)
- PKP3 (plakophilin 3)
- PLCE1 (phospholipase C epsilon 1)
- PLS1 (plastin 1)
- PTK2B (protein tyrosine kinase 2 beta)
- RABL6 (RAB, member RAS oncogene family like 6)
- RAC2 (Rac family small GTPase 2)
- RAP1GAP (RAP1 GTPase activating protein)
- SPACA9 (sperm acrosome associated 9)
- STAMBP (STAM binding protein)
- SYK (spleen associated tyrosine kinase)
- TAX1BP1 (Tax1 binding protein 1)
- TFDP2 (transcription factor Dp-2)
- VWA7 (von Willebrand factor A domain containing 7)
- XPNPEP2 (X-prolyl aminopeptidase 2)

Down-regulated or lower (64):
ABCC6, ABCC8, ADAMTS2, AMBN, ARF1, ASB1, ASGR2, ATP6V0C, ATXN7L1, AURKA, B4GALT7, BABAM2, BAD, BTN3A1, CAPNS1, CD27, CD47, CD84, CD86, CDC42BPA, CDH6, CHIC2, CLPP, COL4A1, COL5A1,
COL9A3, CREBBP, CTTN, CYP1B1, DAXX, DNAJC16, DSN1, EIF4G1, FNDC8, FOXM1, FXR2, GATA3, HAMP, HOXB8, HROB, HSPA1A, ICAM3, IFRD1, LHX1, MRPL19, MTFR1, NRAS, NUS1P3, OXCT1, PCM1,
PLCB3, PPP1R17, PRKAR1B, PSMD10, PTK2, RECK, RPN1, SKIC2, STAT5B, TERF2IP, TRIB1, ZNF821, ZNF862, ZSCAN2

Set: CPC014 HT29 6H-BRD-A20697603-10.0
